Set: Microglia (Type 2) Gene Module From Mouse Brain PMID20616000
Species: Mus musculus
Database: Enrichr library HDSigDB Mouse 2021
Study: PMID:20616000
Set type: gene signatures collected for Huntington's disease research
Resource: https://www.hdinhd.org/

Genes (80):
- Dio2 (deiodinase, iodothyronine, type II)
- Ifrd1 (interferon-related developmental regulator 1)
- Chordc1 (cysteine and histidine rich domain containing 1)
- Kdm3a (lysine (K)-specific demethylase 3A)
- Schip1 (schwannomin interacting protein 1)
- Sap30 (Sin3A associated protein 30)
- Irs1 (insulin receptor substrate 1)
- Frmd6 (FERM domain containing 6)
- Per2 (period circadian clock 2)
- Hspa1b (heat shock protein family A (Hsp70) member 1B)
- Rpl7l1 (ribosomal protein L7-like 1)
- Dnajb1 (DnaJ heat shock protein family (Hsp40) member B1)
- Klf10 (Kruppel-like transcription factor 10)
- Dnajb5 (DnaJ heat shock protein family (Hsp40) member B5)
- St13 (suppression of tumorigenicity 13)
- Emc3 (ER membrane protein complex subunit 3)
- Ptgs2 (prostaglandin-endoperoxide synthase 2)
- Bdnf (brain derived neurotrophic factor)
- Creld2 (cysteine-rich with EGF-like domains 2)
- Nab2 (Ngfi-A binding protein 2)
- Egr1 (early growth response 1)
- Ppp2r5a (protein phosphatase 2, regulatory subunit B', alpha)
- Hsph1 (heat shock 105kDa/110kDa protein 1)
- Erp44 (endoplasmic reticulum protein 44)
- Rasd1 (RAS, dexamethasone-induced 1)
- Hspa1a (heat shock protein family A (Hsp70) member 1A)
- Eed (embryonic ectoderm development)
- Srebf1 (sterol regulatory element binding transcription factor 1)
- Pdia6 (protein disulfide isomerase associated 6)
- Errfi1 (ERBB receptor feedback inhibitor 1)
- Fos (Fos proto-oncogene, AP-1 transcription factor subunit)
- Lst1 (leukocyte specific transcript 1)
- Slc2a1 (solute carrier family 2 (facilitated glucose transporter), member 1)
- Enc1 (ectodermal-neural cortex 1)
- Pltp (phospholipid transfer protein)
- Rnf19a (ring finger protein 19A)
- Clcn2 (chloride channel, voltage-sensitive 2)
- Dusp1 (dual specificity phosphatase 1)
- Dnajb11 (DnaJ heat shock protein family (Hsp40) member B11)
- Ccn2 (cellular communication network factor 2)
- Klf4 (Kruppel-like transcription factor 4 (gut))
- F3 (coagulation factor III, tissue factor)
- Plpbp (pyridoxal phosphate binding protein)
- Gjb6 (gap junction protein, beta 6)
- Strn (striatin, calmodulin binding protein)
- Utp4 (UTP4 small subunit processome component)
- Chgb (chromogranin B)
- Mcl1 (myeloid cell leukemia sequence 1)
- Gadd45a (growth arrest and DNA-damage-inducible 45 alpha)
- Fastkd5 (FAST kinase domains 5)
- Mxi1 (MAX interactor 1, dimerization protein)
- Zbtb16 (zinc finger and BTB domain containing 16)
- Snapc3 (small nuclear RNA activating complex, polypeptide 3)
- Wiz (widely-interspaced zinc finger motifs)
- Manf (mesencephalic astrocyte-derived neurotrophic factor)
- Ackr3 (atypical chemokine receptor 3)
- Hspa5 (heat shock protein family A (Hsp70) member 5)
- Nfkbiz (nuclear factor of kappa light polypeptide gene enhancer in B cells inhibitor, zeta)
- Tfam (transcription factor A, mitochondrial)
- Xbp1 (X-box binding protein 1)
- Spred2 (sprouty-related EVH1 domain containing 2)
- Dnaja1 (DnaJ heat shock protein family (Hsp40) member A1)
- Dusp6 (dual specificity phosphatase 6)
- Tiparp (TCDD-inducible poly(ADP-ribose) polymerase)
- Gdap2 (ganglioside-induced differentiation-associated-protein 2)
- Tcta (T cell leukemia translocation altered gene)
- Htra1 (HtrA serine peptidase 1)
- Hsp90b1 (heat shock protein 90, beta (Grp94), member 1)
- Bhlhe40 (basic helix-loop-helix family, member e40)
- Sgk1 (serum/glucocorticoid regulated kinase 1)
- Ccng2 (cyclin G2)
- Klf9 (Kruppel-like transcription factor 9)
- Egr2 (early growth response 2)
- Nr4a1 (nuclear receptor subfamily 4, group A, member 1)
- P4ha1 (procollagen-proline, 2-oxoglutarate 4-dioxygenase (proline 4-hydroxylase), alpha 1 polypeptide)
- Ccdc117 (coiled-coil domain containing 117)
- Zdhhc14 (zinc finger, DHHC domain containing 14)
- Bcl6 (B cell leukemia/lymphoma 6)
- Rpn1 (ribophorin I)
- Nck1 (non-catalytic region of tyrosine kinase adaptor protein 1)
